# O3FAR1 knockdown 96h HCC515

Organism: Homo sapiens
Source: Enrichr library L1000 Kinase and GPCR Perturbations
Set type: genes differentially expressed after knockdown, knockout, mutation or overexpression of the named gene
Resource: https://clue.io/

Up-regulated or higher (300):
AARSD1, ABHD18, ABT1, ACACA, ADAM18, ADAM3A, ADD2, ADM2, ALG13, ALOX15, AMELY, ANGEL2, ANKMY1, ANKRD34C, AP4E1, AP4S1, APBA1, APOBR, ARF5, ARFGAP1, ASB4, ASMT, ATF6B, ATP8A2, BARX1,
BICRA, BMP3, C13ORF41, C14orf93, C2CD2L, CA7, CACNA1G, CAMK1G, CAPN10, CARF, CBLC, CBX2, CC2D1A, CCR8, CD1D, CDH12, CDH7, CDK13, CEACAM4, CENPT, CEP170, CEP83, CFAP298, CFAP46, CHML,
CIAO2B, CLCC1, COL8A1, COPG1, CREB3, CSN3, CUL2, CYB5R4, CYP2U1, DBH, DCTPP1, DNAAF5, DNAJA3, DNAJC16, DNPEP, DPEP3, DPY19L4, DVL2, E2F8, ECE2, EDRF1, EHD3, EHMT1, EIF2AK2, EIF4ENIF1,
ELF2, ENTPD7, EXOSC1, FAIM2, FAM124B, FAM174B, FASN, FBXO21, FDPS, FETUB, FEZ2, FGF5, FKBP1A, FNDC11, FOXD3, FSCN3, GAST, GGA1, GH1, GID4, GNLY, GPR27, GTF3C5, H2AP, H3C6,
H4C4, HCG4, HDAC3, HES2, HMG20B, HMGCR, HOPX, HTR1E, IFNA6, IFT27, IL4R, IL9, INSIG1, INTS11, INVS, IREB2, ITGB7, KANK3, KANSL3, KDM4C, KIF5C, KLF17P1, KLHL1, LGSN, LIMA1,
LIMK1, LMAN2, LOC100093698, LPCAT4, LPP, LZTFL1, MAFG, MAGEB4, MC3R, MCPH1, MEAK7, MED6, MGAT5, MGC12488, MINDY2, MIS18BP1, MOS, MRPL57, MRPS15, MRTFA, MTNR1A, MTSS2, MUL1, MYO16, NAT9,
NCOR1, NDUFAF5, NDUFB7, NDUFC2, NFYC, NKAPD1, NLE1, NOL10, NOL3, NOL6, NOL9, NOP16, NPRL3, NPY4R, NTN1, NUP160, OCLM, OR2F1, OTOF, P2RX3, P2RX7, PABPC4, PARPBP, PART1, PAX3,
PCDH11X, PDCD6, PDE1C, PGAP3, PIAS3, PIP4K2B, PKNOX1, PLCL2, PLSCR2, PNPLA6, POLDIP3, POLG, POLR1F, POLR3D, POU3F3, PPP1R26, PPP2R1A, PRDM9, PRKAR1A, PRPSAP2, PRX, PSD4, PSMA4, PSMD9, PSME2,
PTRH2, PTTG2, PVT1, QTGAL, RAB11FIP1, RAB3GAP2, RAD21L1, RAD23A, RBM4B, RBMS3, RC3H2, RFXAP, RGS19, RIN3, RNASE3, RNF126, RNF185, RPS14, RSU1, RWDD3, SAXO6, SCN4A, SEC24B, SESN1, SETD4,
SETX, SFSWAP, SIAH1, SIRT3, SKIC3, SKP2, SLC19A4P, SLC25A30, SLC9A2, SLC9A3, SNCA, SOCS1, SOX1, SOX5, SPACA1, SPATA31F2P, SPIDR, SPTSSA, SRC, SRF, SRGAP3, ST6GALNAC5, STIMATE, SUV39H2, TBC1D22A,
TCHH, TDRD3, TESK1, TFAP2B, TFB1M, TMEM238L, TMEM268, TMEM39A, TMEM43, TMOD3, TNIP3, TNKS, TNP2, TOPORS, TPD52L2, TRGV5, TRPC2, TRPS1, TSN, TUBGCP5, TXLNG, TXNDC9, TYRO3, U2AF1, UFM1,
UPK1A, URB1, USP14, VAMP4, VPS11, VPS13C, WARS2, WDHD1, WDR18, WLS, ZBTB14, ZBTB6, ZC2HC1A, ZC3H13, ZCCHC14, ZCCHC4, ZFP64, ZNF446, ZNF480, ZNF623, ZNF702P, ZNF79, ZNF81, ZNF816, ZNRD2

Down-regulated or lower (300):
MPL, PAK1, KCNE1, B3GALT1, GPR107, DNAJA4, CLDN18, DBNDD1, RBM26, TEX261, SAFB, IRGC, HTR1D, LGALS4, BRD8, ATP2B3, SNTB1, RPGRIP1, NINJ1, AP4M1, MMP27, NUDC, TEDAR, SMAD6, HGFAC,
ADARB1, POMT1, SMR3A, RCE1, GLB1L, PLIN2, EEF1A1, DCUN1D4, TRAV8-3, EXTL1, CCDC40, SLC17A4, NDUFV1, FMO4, PFKM, SLC25A16, SERPINB5, TCF15, SLC5A7, SCIN, NDRG3, CLDN8, RUNX2, ANKRD55, ABCC1,
ABCD2, TTK, LCAT, CCZ1B, JRK, LIN28A, VGLL4, MOSPD3, INTS13, ERI2, EVC, AGFG2, CLIC1, GATA3, FGF23, DNAJC8, GNRH2, SARDH, SCAMP4, NFS1, MACO1, CROT, PLEKHM2, SPRYD7, PDPK1,
APOE, CDKN2A, CWF19L1, CARD10, FNDC3B, TIGD6, RIPK4, PFKFB1, IGF2R, OR12D2, ABHD8, USP29, EPPIN, MYCNOS, GDF5, RRH, SLC6A16, WRNIP1, RORA, CORO2B, GDF2, TIMM8A, GFAP, VN1R1, LOC441204,
USP49, TIMM10, DBF4B, MTRR, CNNM2, PLCG1, C11orf24, EIF1B, RALGPS1, RER1, OR7E19P, SRSF7, EGFR, CNTLN, NXT1, PNMA2, RASSF1, TRADD, NETO2, SLC18A3, PDLIM1, SDF4, GLRA1, ARHGAP28, LY6G6E,
PRKG2, DIABLO, AOC2, NONO, OR7A17, REG1CP, AMBRA1, CACNB1, ZNF358, LRRC49, NUCB2, SEC14L4, BMP8B, IHH, STX18, N4BP1, AFDN, EDC3, COL13A1, SLC38A12, GIMAP6, RERE, RNASE1, SZRD1, MAGIX,
TROAP, TMEM134, OR5I1, GRB10, SLC30A10, P2RX2, GIGYF2, TRIM46, CYP3A4, POLA1, TAS2R8, GML, GTF2F2, TBK1, PNLIPRP1, TRAF6, GPR173, GNAS, CLDN4, MIS12, CYP2C19, OGG1, ART1, ARID4B, FOXN1,
RNF34, TCP10L3, TOR3A, SMR3B, NPFFR1, P2RX6, MTHFD1, ITPKB, HJURP, GP6, ZC3H12A, LOC51145, TUBB2A, KIAA0408, DRC4, C11ORF48, P2RY4, CCDC30, IER3, MGC2752, HPRT1, HCRTR1, AMIGO2, LTK, A1CF,
TRPM3, PLCH1, DNAJB12, TNFRSF10C, GOLGA8G, ALDH2, YKT6, PHIP, BTC, GOLGA8A, INPP1, PXN, PLAAT3, FOXN3, RPS6KB1, CRYBA2, KCNH6, ASIC1, MAPK3, ZNF783, NAGLU, POLR2C, IFNA10, KRT37, NDUFA9,
MTO1, VBP1, SENP2, OLR1, MNMIP1, ZDHHC6, ENTPD3, GCN1, PAICS, SLC20A2, PTOV1, ZNF208, RPS24, EML1, PROZ, APH1B, WDR59, ZFHX2, TSPAN12, PC, IFNA4, LILRP2, EED, PRIM1, LINC03124,
KCNB2, HOXA2, ADAM20, NR1D2, RPL23A, RPL23AP53, PORCN, PPP1CA, OR3A1, CASQ2, CYP2C9, USP34, CXCR3, MACROH2A1, TMEM222, PRC1, DUSP21, ARHGAP6, GK2, GATAD1, SOD3, VPS53, AMOT, CRX, TRAPPC8,
RAB5A, TXNIP, TNIK, ABRAXAS2, TMEM87A, RAB8B, HAPLN2, MARCO, TOM1, WDR25, ZNF324B, MAEA, KRT23, GUCY1A1, CCDC106, AGBL5, DIAPH2-AS1, B9D2, APOBEC3G, CENPB, GTF2H3, BRF1, LLPH, BCR, ZNF214
